CRCGN015_MCF10A_48H:B03
Homo sapiens, Harmonizome dataset Carcinogenome Chemical Perturbation Carcinogenicity Signatures

DMSO perturbation at 48 h in MCF10A (Carcinogenome)

Set type: small molecule perturbation
Association: gene-small molecule perturbation associations by differential expression of gene following small molecule perturbation
Measurement: gene expression by L1000 assay

Increased expression (5):
EPHB2, USP7, NUDT9, SRP14, POLE2

Decreased expression (9):
- PSMD10 (proteasome 26S subunit, non-ATPase 10)
- TIMM9 (translocase of inner mitochondrial membrane 9)
- TM9SF3 (transmembrane 9 superfamily member 3)
- VIM (vimentin)
- B4GALNT1 (beta-1,4-N-acetyl-galactosaminyltransferase 1)
- TTLL7 (tubulin tyrosine ligase like 7)
- PGR (progesterone receptor)
- HTR1F (5-hydroxytryptamine receptor 1F)
- TESC (tescalcin)
